Organism: Homo sapiens
Source: Enrichr library LINCS L1000 Chem Pert
Set type: genes differentially expressed after treatment with a drug or compound
Resource: https://clue.io/

Up-regulated or higher (49):
- AKIRIN2-AS1
- AKR1A1 (aldo-keto reductase family 1 member A1)
- AKT1 (AKT serine/threonine kinase 1)
- ATRX (ATRX chromatin remodeler)
- CCR9 (C-C motif chemokine receptor 9)
- CYP4F11 (cytochrome P450 family 4 subfamily F member 11)
- DICER1 (dicer 1, ribonuclease III)
- DYRK1B (dual specificity tyrosine phosphorylation regulated kinase 1B)
- EPS8 (EGFR pathway substrate 8, signaling adaptor)
- FDFT1 (farnesyl-diphosphate farnesyltransferase 1)
- FOXF1 (forkhead box F1)
- HCG4B (HLA complex group 4B)
- HSPA13 (heat shock protein family A (Hsp70) member 13)
- IGF1R (insulin like growth factor 1 receptor)
- ITGA2 (integrin subunit alpha 2)
- ITGB3 (integrin subunit beta 3)
- ITGB5 (integrin subunit beta 5)
- KCNK7 (potassium two pore domain channel subfamily K member 7)
- KIRREL1 (kirre like nephrin family adhesion molecule 1)
- LOC100499177
- MAP2K4 (mitogen-activated protein kinase kinase 4)
- MAPKBP1 (mitogen-activated protein kinase binding protein 1)
- MBD2 (methyl-CpG binding domain protein 2)
- MBNL1 (muscleblind like splicing regulator 1)
- MIS18A (MIS18 kinetochore protein A)
- MLNR (motilin receptor)
- NPBWR2 (neuropeptides B and W receptor 2)
- NR2F6 (nuclear receptor subfamily 2 group F member 6)
- OR7C1 (olfactory receptor family 7 subfamily C member 1)
- PACRG (parkin coregulated)
- PMP22 (peripheral myelin protein 22)
- PNLIPRP2 (pancreatic lipase related protein 2 (gene/pseudogene))
- PPID (peptidylprolyl isomerase D)
- PPIL2 (peptidylprolyl isomerase like 2)
- PPP2R5D (protein phosphatase 2 regulatory subunit B'delta)
- PROS1 (protein S)
- PRR5 (proline rich 5)
- PTK2B (protein tyrosine kinase 2 beta)
- PTPRA (protein tyrosine phosphatase receptor type A)
- RAB3GAP2 (RAB3 GTPase activating non-catalytic protein subunit 2)
- RAC2 (Rac family small GTPase 2)
- RBMS1 (RNA binding motif single stranded interacting protein 1)
- SNHG20 (small nucleolar RNA host gene 20)
- ST3GAL6 (ST3 beta-galactoside alpha-2,3-sialyltransferase 6)
- TG (thyroglobulin)
- TRIM13 (tripartite motif containing 13)
- USP14 (ubiquitin specific peptidase 14)
- ZNF365 (zinc finger protein 365)
- ZNF451 (zinc finger protein 451)

Down-regulated or lower (35):
- TRAPPC6A (trafficking protein particle complex subunit 6A)
- STK10 (serine/threonine kinase 10)
- C2 (complement C2)
- GPR161 (G protein-coupled receptor 161)
- FXR1 (FMR1 autosomal homolog 1)
- CMA1 (chymase 1)
- COLGALT2 (collagen beta(1-O)galactosyltransferase 2)
- HUNK (hormonally up-regulated Neu-associated kinase)
- ETF1 (eukaryotic translation termination factor 1)
- AMD1 (adenosylmethionine decarboxylase 1)
- EXT2 (exostosin glycosyltransferase 2)
- EML3 (EMAP like 3)
- KIF22 (kinesin family member 22)
- GAPDH (glyceraldehyde-3-phosphate dehydrogenase)
- SEC63 (SEC63 protein translocation regulator)
- DNAJA2 (DnaJ heat shock protein family (Hsp40) member A2)
- CHST4 (carbohydrate sulfotransferase 4)
- NET1 (neuroepithelial cell transforming 1)
- GPD2 (glycerol-3-phosphate dehydrogenase 2)
- PPP1CA (protein phosphatase 1 catalytic subunit alpha)
- DBP (D-box binding PAR bZIP transcription factor)
- TAOK2 (TAO kinase 2)
- NVL (nuclear VCP like)
- CPSF7 (cleavage and polyadenylation specific factor 7)
- NAXD (NAD(P)HX dehydratase)
- HFE (homeostatic iron regulator)
- CCHCR1 (coiled-coil alpha-helical rod protein 1)
- STUB1 (STIP1 homology and U-box containing protein 1)
- CDK19 (cyclin dependent kinase 19)
- BBS4 (Bardet-Biedl syndrome 4)
- TCFL5 (transcription factor like 5)
- WASF3 (WASP family member 3)
- PHGDH (phosphoglycerate dehydrogenase)
- WIPF2 (WAS/WASL interacting protein family member 2)
- DENND3 (DENN domain containing 3)

Gene set: CPC006 MCF7 24H-retinoic acid-40.0
